Organism: Homo sapiens
Source: Enrichr library RummaGEO DrugPerturbations 2025
Set type: genes differentially expressed after treatment with a drug or compound
Resource: https://rummageo.com/

Up-regulated or higher (1463):
ABCA3, ABCC3, ABCC4, ABCD1, ABCF3, ABHD10, ABHD14A, ABHD6, ABI2, ABI3BP, ABLIM2, ABLIM3, ACACB, ACAD10, ACADS, ACAP3, ACBD3, ACE, ACHE, ACOX1, ACOX2, ACOXL, ACP6, ACTR10, ACTR3B,
ACTR5, ADAMTS15, ADAMTS20, ADARB1, ADCK2, ADD2, ADGRB2, ADGRE5, ADGRL1, ADO, AFAP1, AFG3L2, AFMID, AGAP1, AGO2, AGPAT3, AGR2, AIF1L, AIRIM, AK1, AK5, AK8, AKAP1, AKAP12, AKT3,
ALDH1A3, ALDH3A1, ALDH3B1, ALDH5A1, ALG8, ALKBH2, ALPP, AMER1, AMPD2, ANGEL1, ANGPTL6, ANKLE2, ANKRD1, ANKRD13C, ANKRD33B, ANKRD40, ANKRD42, ANKRD46, ANO8, ANOS1, ANTXR1, ANXA6, ANXA7, AP3M1, APBA2,
APBB1, APOBEC3C, APOOL, APPL2, ARF1, ARHGAP31, ARHGAP39, ARHGAP42, ARHGEF25, ARHGEF7, ARK2C, ARL16, ARPP21, ARRB1, ARRDC2, ARSK, ASAH2B, ASAP1, ASCL5, ASH1L, ASRGL1, ASXL1, ATAD3B, ATG14, ATG3,
ATP10A, ATP1A3, ATP2A3, ATP5PO, ATP6V0A2, ATP6V0E2, ATP6V1C1, ATP8B2, ATP9A, AURKAIP1, AZIN1, B3GALNT1, B3GALT1, B3GALT6, B3GAT3, B4GALNT1, B4GALT5, B4GAT1, BACE1, BACE2, BAG2, BCL2L11, BDNF, BHLHA15, BHLHE41,
BIN1, BIRC5, BMPR1B, BNC2, BOD1, BRD1, BRD9, BRF1, BRI3BP, BRINP2, BRSK1, BTC, BUD23, BYSL, BZW2, C12orf56, C12orf75, C13orf46, C14orf39, C1orf162, C1orf174, C1orf198, C1orf216, C1R, C2CD2,
C2CD3, C3orf18, C5, C5orf46, C8orf33, C8orf76, CA5B, CABLES1, CABLES2, CACFD1, CACHD1, CACNA2D2, CADPS, CALB1, CALHM3, CAMK2G, CAMKK2, CASD1, CBFA2T2, CBX1, CCDC110, CCDC196, CCDC6, CCDC69, CCDC86,
CCDC9B, CCL28, CCN3, CCND1, CCNH, CCNI, CCNL2, CCNY, CD22, CD302, CD55, CD99L2, CDH11, CDH15, CDH19, CDH2, CDK11B, CDK5, CDKL1, CDKN3, CDR2L, CENPL, CEP104, CEP131, CEP250,
CEP85, CERK, CERS2, CETN3, CFH, CFL2, CGAS, CGREF1, CGRRF1, CHCHD1, CHCHD3, CHKA, CHN1, CHPT1, CHRAC1, CHRFAM7A, CHRM3, CHRNA5, CHST12, CHST14, CHST2, CIART, CISD1, CKB, CLCC1,
CLCF1, CLCN4, CLDN14, CLDN15, CLDN4, CLINT1, CLIP2, CLPB, CMBL, CMC1, CMSS1, CNIH1, CNIH2, CNKSR3, CNNM1, CNNM3, CNOT10, CNST, COA7, COASY, COG2, COL13A1, COL5A1, COL5A2, COL6A1,
COL6A2, COL6A3, COLGALT2, COMMD3-BMI1, COQ8A, CORO1C, COX11, COX16, CPE, CPLX2, CPNE1, CPQ, CPSF1, CPVL, CRABP1, CRAT, CREG2, CREM, CRLS1, CRTAC1, CRTAP, CSRNP3, CSTF2T, CTNND2, CTSA,
CUL2, CUX1, CXCL1, CXCL8, CYB5R5, CYBC1, CYFIP2, CYP27A1, CYP2U1, DAB2, DACT3, DAGLB, DBNDD1, DCAF13, DCAF4, DCAF5, DCP1A, DDAH1, DDHD1, DDX24, DDX41, DDX51, DDX56, DEGS1, DENND3,
DENND4B, DENND5A, DENND5B, DERL1, DFFA, DFFB, DGAT2, DGKD, DGKE, DHH, DHPS, DHX37, DIDO1, DIP2C, DIRAS1, DKC1, DKK1, DLG5, DNAJC22, DNAJC4, DNAJC9, DNM1, DNPEP, DOCK10, DOCK11,
DPF3, DPH2, DPP4, DPYD, DSCC1, DSEL, DSN1, DTX3L, DUSP12, DUSP3, DUSP4, DYNC1H1, E2F1, E2F8, EBAG9, ECD, EDIL3, EEF1A2, EEF1AKMT4, EEF1E1, EEIG2, EEPD1, EFNB3, EFR3B, EGF,
EIF1AX, EIF2AK1, EIF2S1, EIF3H, EIF4E3, EIF4EBP2, ELAVL2, ELOC, ELOVL2, EMILIN2, EML1, EML6, EN1, EN2, ENDOV, ENHO, ENO2, ENPP1, ENPP4, ENY2, EPB41, EPB41L1, EPB41L3, EPDR1, EPHA5,
EPHA7, EPHB6, EPHX1, ERCC2, ERH, ERRFI1, ESM1, ESPL1, ETV1, EVA1C, EVI5L, EXD2, EXOC7, EYA4, F12, FABP5, FAM120C, FAM131B, FAM13B, FAM149B1, FAM168A, FAM171A1, FAM20C, FAM216A, FAM222A,
FAM3A, FAM43A, FAR2, FASTK, FAT4, FBN1, FBN2, FBP1, FBXL17, FBXL6, FBXO21, FBXO41, FBXW11, FCHO1, FCMR, FDXACB1, FEM1C, FEN1, FERMT2, FEZ2, FGF1, FGF13, FGF14, FGFR1, FGFR4,
FGFRL1, FICD, FITM2, FKBP1A, FKBP7, FLNC, FLOT1, FLVCR1, FMNL3, FOXL1, FRMD3, FRMD6, FSD1, FST, FSTL1, FTH1, FTSJ3, FUNDC2, FUT4, FUT8, FZD4, FZD8, GAA, GAB2, GABRP,
GALK1, GALM, GALNT10, GALNT15, GATC, GBE1, GBX2, GCH1, GCHFR, GDPD5, GEMIN5, GET3, GFOD1, GFPT1, GFPT2, GGA3, GIGYF1, GINS1, GIPC3, GJD3, GLCCI1, GLI3, GLIPR2, GLIS1, GLIS3,
GLYAT, GNA12, GNAZ, GNE, GNG2, GNL3, GNPNAT1, GOLGA8N, GOLM2, GOSR2, GPC4, GPD1L, GPN3, GPR153, GPR157, GPR176, GPR37, GPRASP1, GPRC5A, GPRC5B, GPRC5C, GPSM1, GRAMD1B, GREB1L, GRID2,
GRPR, GSDMD, GSTM3, GSTT1, GTF3A, GTPBP3, GULP1, GUSB, GXYLT2, GZF1, H1-2, H1-3, H2AC25, H2AZ2, H2BC12, H2BC21, H3-3B, H4C15, HAPLN1, HAUS7, HDAC4, HEATR6, HECTD4, HEMK2, HERC2,
HGH1, HHEX, HHLA1, HIBADH, HID1, HIPK2, HIVEP3, HLCS, HLTF, HLX, HNF4G, HOOK2, HOXB13, HOXC8, HOXC9, HPCAL1, HPGD, HS3ST5, HSPA12A, HTR6, ICAM5, ICMT, ICOSLG, ID1, ID2,
ID3, IFIT5, IFRD1, IGFBP3, IGFBP4, IGFBP5, IL13RA1, IL15RA, IL17RC, IL17RD, IL6, IMPA2, INAFM2, INHBB, INPP4A, INSR, INTS2, INTS8, IP6K1, IQCJ, IQSEC1, IRF7, ISG15, ISOC2, ITGB2,
ITGBL1, ITPR1, IVD, JADE1, JAK3, JCAD, JPH1, JPH2, JRK, JTB, KANK2, KANSL2, KANTR, KAT6B, KATNAL2, KAZALD1, KBTBD11, KCNAB2, KCNC3, KCNG3, KCNJ12, KCNMA1, KCTD2, KCTD7, KDELR2,
KDELR3, KDM2B, KDR, KHDC1, KHDRBS3, KIAA1549, KIF20B, KLF10, KLF11, KLHDC2, KLHL18, KLHL20, KLHL23, KRI1, KRT80, KRT81, KRTAP1-5, L2HGDH, L3HYPDH, LACTB2, LAPTM4B, LCN2, LDLR, LDLRAD3, LETMD1,
LHX2, LHX9, LIF, LIFR, LIMD1, LIMS2, LINGO2, LMF1, LMNB2, LMO7, LNP1, LONRF3, LOXL1, LOXL4, LPAR1, LPCAT1, LPIN2, LRATD1, LRCH2, LRFN1, LRP12, LRRC14, LRRC15, LRRC20, LRRC24,
LRRC38, LRRC45, LRRC66, LRRC8B, LRRC8E, LRRK1, LSG1, LSM11, LSM12, LTBP1, LXN, LYRM7, LZTS3, MACIR, MACROH2A2, MAFK, MAGEA3, MAGEB17, MAGT1, MAL2, MALSU1, MAN1A1, MANEAL, MANF, MAP1B,
MAP2K6, MAP3K14, MAPK8IP1, MAPK8IP2, MAPKAPK5, MAPRE3, MARCHF8, MARCKSL1, MATN2, MAX, MB21D2, MBLAC2, MBTPS2, MCOLN1, MDK, MDM4, MECP2, MED12, MED13L, MED19, MED6, MEGF6, MERTK, MESP1, METAP1D,
METTL13, METTL23, MEX3A, MGA, MIB2, MIMS1, MIMS2, MKRN2, MKX, MLEC, MLH3, MLPH, MMAB, MMP16, MOK, MOXD1, MPP2, MPRIP, MPV17L2, MRAS, MROH1, MRPL13, MRPL20, MRPL55, MRPL58,
MRPS16, MRPS17, MRPS23, MRPS25, MRPS30, MRPS35, MRTO4, MSI2, MSL3B, MSTO1, MTARC1, MTARC2, MTCL1, MTDH, MTERF3, MTFR1L, MTG2, MTHFD1, MTMR4, MTNAP1, MUC2, MUC5AC, MYCBP2, MYD88, MYEOV,
MYH14, MYL9, MYLK, MYO7B, MYPN, NAA25, NAA50, NADK, NADK2, NANP, NAP1L3, NAV2, NBEA, NBPF1, NBPF11, NBPF3, NCAPD3, NCOA1, NDST2, NDUFAF6, NECAB1, NECAB3, NECTIN3, NEFL, NEGR1,
NES, NEU3, NEXN, NFASC, NFE2L3, NFKBIA, NFS1, NFYA, NGEF, NGLY1, NHERF2, NIPA1, NIPSNAP2, NKAPD1, NKD2, NKIRAS1, NKX6-1, NLGN2, NME1, NMNAT2, NMT2, NOL11, NOL9, NOM1, NOP16,
NOP56, NOPCHAP1, NOX5, NPAS2, NPAS3, NPEPL1, NPEPPS, NPHP4, NPRL2, NPTXR, NR2F1, NR3C2, NR4A1, NRARP, NRBF2, NREP, NRGN, NRK, NRP1, NRSN2, NSF, NTNG2, NTSR1, NUB1, NUCKS1,
NUDCD3, NUFIP1, NUP153, NUP210, OAF, OAS1, OASL, OBSL1, OCRL, OLFML2B, ONECUT3, OPLAH, OR2W3, OR8G5, ORAI2, OSBP2, OSBPL1A, OSR1, OTULINL, OXNAD1, OXTR, P2RY2, P4HA1, P4HTM, PABPC1,
PABPC4L, PAICS, PAIP2B, PALM3, PALS1, PANK4, PAPSS2, PAQR5, PARD3, PARD3B, PARP1, PARPBP, PATZ1, PCBD1, PCDHA5, PCDHA8, PCDHB2, PCGF1, PCOLCE2, PCYOX1L, PDCD2L, PDE1C, PDE8A, PDHA1, PDK2,
PDPR, PDXK, PDXP, PDZD2, PEAK1, PEG10, PELI3, PER3, PET117, PEX2, PFKFB2, PGBD1, PGBD4, PGCKA1, PGM5, PHACTR3, PHF20, PHF8, PHKA1, PHOSPHO1, PI3, PI4KB, PIGC, PIGH, PIGM,
PIGP, PIGU, PIK3C2B, PIK3R3, PIP4K2A, PKIA, PKIB, PKN1, PLAAT3, PLCB4, PLCE1, PLCG1, PLCL2, PLEKHA6, PLIN1, PLPP3, PLPPR2, PLXNA4, PMS2, PNMA1, PNO1, PODXL, POGK, POGLUT3, POGZ,
POLE2, POLR1B, POLR1D, POLR2K, POLR3A, POLR3G, POLR3K, POMGNT2, PPA1, PPARG, PPARGC1B, PPFIA3, PPIF, PPM1H, PPM1M, PPP1CC, PPP1R15B, PPP1R16A, PPP1R3F, PPP1R9A, PPP3CB, PRAME, PRCP, PRDX5, PRELID3A,
PREX1, PRKCA, PRKCE, PRKCZ, PRKDC, PRPF31, PRPS1L1, PRRC1, PRRC2C, PRRG1, PRRT3, PRSS3, PSAPL1, PSEN1, PSEN2, PSMA3, PSPN, PTDSS1, PTGFR, PTK6, PTN, PTP4A2, PTPRJ, PTPRM, PTPRS,
PTRH2, PTX3, PUF60, PUS1, PUSL1, PXMP2, PYCR3, PYDC1, QTRT1, QTRT2, RAB15, RAB23, RAB24, RAB27B, RAD54B, RAD9A, RADIL, RASSF3, RBBP5, RBM12B, RBM20, RBM38, RBMS3, RBPMS2, RCAN1,
RCL1, RCN3, RDH10, RDH13, RECQL4, RELN, RELT, REPIN1, REPS1, RER1, RGL3, RGS19, RGS2, RGS7BP, RHEB, RHOBTB1, RHOBTB3, RHOF, RHPN1, RIMKLA, RINT1, RIOX2, RIPPLY3, RNASE3, RNASEH2C,
RNF114, RNF123, RNF130, RNF138, RNF144A, RNF182, RNF207, RNF213, RNF216, RORA, RPE65, RPIA, RPN2, RPP14, RPP40, RPS6KA6, RPS6KC1, RPS6KL1, RPUSD4, RRAGB, RRP15, RRP1B, RRP9, RRS1, RSAD1,
RSBN1L, RTL6, RTL9, RTN3, RTRAF, S100A4, SAMD10, SAMD4A, SAMHD1, SAPCD2, SAR1A, SARM1, SCAMP3, SCAMP5, SCCPDH, SCGB3A2, SCIN, SCMH1, SCML1, SCML2, SCN8A, SCRT1, SDHD, SEC24C, SECTM1,
SEH1L, SELENBP1, SELENOM, SEMA7A, SENP2, SENP5, SEPTIN5, SEPTIN6, SERPINB7, SERPIND1, SERTAD2, SEZ6L2, SFMBT1, SFMBT2, SGCB, SGSH, SH3BP5L, SH3GL2, SH3RF3, SHISA3, SHISA4, SHISAL1, SHOX2, SHQ1, SIDT1,
SIK2, SIM2, SIMC1, SIPA1, SIPA1L1, SIRAL1, SIRT3, SIX2, SIX4, SKA2, SKI, SLAIN1, SLC12A6, SLC12A7, SLC16A7, SLC19A1, SLC22A5, SLC23A1, SLC25A15, SLC25A16, SLC25A19, SLC25A20, SLC25A21, SLC25A22, SLC25A32,
SLC25A39, SLC25A42, SLC25A45, SLC26A11, SLC29A3, SLC29A4, SLC2A10, SLC30A3, SLC35B1, SLC35B4, SLC35E2B, SLC35E4, SLC35F2, SLC35F3, SLC36A4, SLC39A14, SLC39A9, SLC41A1, SLC43A1, SLC45A3, SLC46A1, SLC49A4, SLC4A11, SLC5A3, SLC6A6,
SLCO4A1, SLIT2, SMAD3, SMAD6, SMARCA1, SMG8, SMKR1, SMOX, SNAP47, SNAPC1, SNF8, SNPH, SNTA1, SNTB1, SNX27, SOAT1, SOCS5, SOD1, SOS1, SP5, SPACDR, SPAG1, SPATA13, SPATA20, SPATC1L,
SPIRE1, SPIRE2, SPTLC3, SPTSSB, SRD5A3, SRGAP1, SRGN, SRPRA, SRSF2, SSPN, SSTR5, ST3GAL1, ST3GAL4, ST6GAL2, STARD10, STARD13, STARD7, STARD9, STBD1, STC2, STEAP2, STK38, STRADB, STRIP2, STX2,
STXBP2, STYX, SUCO, SUMO2, SUPV3L1, SUSD2, SYBU, SYDE1, SYN3, SYNGR2, SYNJ2BP, SYNM, SYT16, TACC1, TACR1, TAF2, TAF4B, TATDN1, TATDN2, TBC1D24, TBC1D25, TBC1D30, TBC1D9, TBCEL, TBCEL-TECTA,
TBL1X, TBL2, TBX1, TBX2, TBXAS1, TCEA3, TCF15, TEAD4, TENT5A, TERF1, TEX2, TFAM, TFB2M, TFF1, TFF2, TFPI, TFRC, TGFB2, TGFB3, TGFBR3, TGIF2, THAP11, THAP12, THEM6, THNSL2,
TIGD6, TIMCC, TIMM21, TIMM44, TIMM8A, TIMM9, TIMP2, TLCD4, TLL1, TLN2, TMED4, TMED7-TICAM2, TMED8, TMEM101, TMEM106C, TMEM109, TMEM120B, TMEM158, TMEM184A, TMEM185B, TMEM200C, TMEM201, TMEM230, TMEM254, TMEM263,
TMEM38A, TMEM39A, TMEM45B, TMEM50B, TMEM52, TMEM64, TMEM65, TMEM70, TMEM9, TMPRSS4, TMT1B, TMTC1, TMTC2, TMX1, TMX2, TNFRSF11A, TNFRSF18, TNFSF12, TNNT1, TNS3, TOMM70, TONSL, TOP1MT, TOX4, TP53BP1,
TPD52, TRAF3, TRAM1, TRHDE, TRIM37, TRIM58, TRIO, TRMT61A, TRMU, TRPM2, TRPV4, TRRAP, TSC22D1, TSEN54, TSLIG3A, TSPAN11, TSPAN15, TSPAN33, TSPAN6, TSPAN8, TSPYL5, TTC28, TTC3, TTC34, TTC7B,
TTI1, TTLL11, TTYH2, TUBGCP4, TUBGCP5, TUFT1, TXNL4A, TYK2, TYMS, TYSND1, UBE2E3, UBE2J2, UBE2QL1, UBE3C, UBIAD1, UBL4A, UGT8, UHMK1, UHRF1, ULBP3, UNC119B, UNC13D, UNG, UNKL, UQCC6,
UQCRB, URB1, URB2, USP13, USP36, USP49, USP54, UST, UTP18, UTP20, UTP25, UXS1, VASH1, VASH2, VCL, VDAC2, VEPH1, VIRMA, VKORC1L1, VMA21, VSIG10L, VTI1B, WASHC2A, WDR3, WDR36,
WDR43, WDR46, WDR74, WDR82, WDR89, WDTC1, WHRN, WNK4, WNT10B, WNT3, WNT7B, WNT9A, WSCD1, WWC3, XAB2, XRCC2, XYLB, YIPF6, YOD1, YRDC, YTHDF1, ZBTB18, ZBTB40, ZBTB46, ZC2HC1C,
ZC3HC1, ZCCHC24, ZDHHC23, ZDHHC9, ZFAND1, ZFHX2, ZFHX4, ZFTA, ZFTRAF1, ZFYVE26, ZHX3, ZKSCAN2, ZMIZ1, ZNF107, ZNF124, ZNF16, ZNF185, ZNF217, ZNF22, ZNF239, ZNF250, ZNF251, ZNF26, ZNF3, ZNF317,
ZNF329, ZNF354A, ZNF385D, ZNF462, ZNF469, ZNF473, ZNF480, ZNF496, ZNF517, ZNF530, ZNF584, ZNF587, ZNF593, ZNF621, ZNF623, ZNF639, ZNF664, ZNF667, ZNF672, ZNF677, ZNF678, ZNF692, ZNF695, ZNF696, ZNF699,
ZNF706, ZNF74, ZNF749, ZNF778, ZNF8, ZNF804A, ZNF813, ZNHIT6, ZNRF3, ZPR1, ZSCAN22, ZSWIM8, ZWINT

Down-regulated or lower (610):
AATF, ABAT, ABI1, ABLIM1, ABRACL, ACKR3, ADAM8, ADGRF4, ADH5, ADIPOR2, AFAP1L2, AFDN, AHNAK, AKIRIN2, AKR1B1, AKR1C1, AKR1C2, ALDH1A1, AMOTL1, ANO6, ANXA2, ANXA4, AP1G1, AP1M2, APBB2,
APLP2, APOL6, AREG, ARHGAP1, ARHGAP40, ARHGEF2, ARHGEF3, ARL4C, ARL4D, ARL6IP1, ARMCX2, ARPC2, ARPC5, ARPC5L, ARRDC1, ARRDC4, ATF4, ATOSB, ATP10D, ATP2C2, ATP6V0A1, ATP6V1H, ATXN1L, B4GALT1, BAG3,
BCAT1, BCL10, BCL11B, BFAR, BLOC1S2, BMP1, BNC1, BPNT2, BRINP1, BTBD10, C1orf116, C1orf21, C22orf23, C3, C6orf132, CA10, CACUL1, CALCOCO1, CAP1, CARD10, CARD11, CARD16, CARD6, CASP4, CAV2,
CAVIN2, CC2D1B, CCDC117, CCN2, CCNB1, CCNB2, CCNC, CCND2, CCNI, CD1D, CD24, CD44, CD59, CD74, CD82, CD9, CDC42EP3, CDC50B, CDH15, CDHR1, CDK7, CDPF1, CELSR1, CELSR2, CENPH,
CES2, CFAP251, CHAMP1, CHRNB1, CIC, CLDN7, CLSTN1, CNOT7, COL16A1, COL17A1, COL22A1, COL4A6, COL7A1, CORO1A, CORO2A, CPEB2, CRCT1, CRKL, CRYBG1, CRYBG2, CSNK1G1, CTDSPL, CTNNA1, CTNNB1, CTSB,
CTSH, CTSL, CTTNBP2NL, CXADR, CYB5B, CYP2S1, CYP51A1, CYYR1, DAB2IP, DAPP1, DAZAP2, DCAF12, DCTN5, DDIT4, DDR1, DENND2B, DEPDC7, DGKA, DGLUCY, DHCR24, DHTKD1, DIPK2A, DNAJA4, DNMBP, DPEP2,
DRC11, DSC3, DSE, DSG2, DSPP, DUOX1, DUSP14, DUSP6, EFEMP1, EFNB1, EGFR, EHD2, EIF3L, EIF4B, ELMO3, ELOF1, ELOVL6, EMP1, ENC1, ENTPD4, ENTPD7, EPHA1, ERBB2, ERC1, ERC2,
ERCC1, ERMP1, ERP44, ESRP1, ETFA, ETS1, EXT2, EXTL3, F11R, F3, FAF1, FAM110C, FAM120A, FAM168B, FAT1, FBXL5, FDFT1, FGFBP1, FGFR3, FHIP1A, FKBP10, FKBP11, FKBP15, FKBP5, FLRT2,
FLRT3, FN1, FOXP1, FRAS1, FRK, FURIN, FXYD3, FZR1, GALNT14, GARS1, GAS6, GBGT1, GBP6, GCLC, GCNT1, GINM1, GJB2, GJB3, GJB6, GLG1, GLMN, GLRX3, GM2A, GNAL, GNAQ,
GPR87, GPX2, GPX7, GRB7, GRHL2, GRID1, GSDME, GSN, GSR, H2AZ1, HADHB, HAPSTR1, HES2, HEXA, HKDC1, HMCES, HMGA2, HMGCR, HMGCS1, HNRNPK, HOMER2, HOXD10, HOXD9, HPSE, HSBP1,
HTRA1, IDI1, IFNGR1, IGF1R, IGF2, IGFBP2, IGSF3, IL1B, IL1RAP, IMPACT, INSIG1, IRF2BP2, IRF6, IRX3, IRX4, IRX5, ITGA5, ITGA6, ITGB4, ITGB5, ITM2B, ITPKC, JAG2, JOSD1, JUP,
KAT2A, KCNH8, KCNJ15, KCNN4, KDM1B, KDSR, KHDRBS1, KHNYN, KIAA0040, KIAA0753, KIAA1217, KIF13A, KIF20A, KLF6, KLF7, KLF8, KLK5, KLK8, KLK9, KRABD1, KREMEN1, KRT15, KRT18, KRT19, KRT31,
KRT8, LAMA1, LAMA4, LAMB3, LAMC1, LAMC2, LAPTM5, LDHB, LDLR, LETM2, LGALS3BP, LGR4, LIMA1, LIN9, LIPG, LITAF, LONP1, LPIN1, LPXN, LRIG1, LSM14A, LTBP3, LUZP1, LYN, LYPLA1,
LZTS1, M6PR, MANSC1, MAOA, MAP1LC3B, MAP2K1, MAP4K4, MAPK13, MAPKAP1, MARK1, MARVELD2, MAST4, MBD1, MCC, MCL1, MEAK7, METAP2, METTL9, MICAL1, MICALL1, MIDN, MIEF2, MLLT11, MMACHC, MMP14,
MOB3B, MOB3C, MORF4L1, MPZL2, MPZL3, MREG, MRFAP1, MRPL15, MRRF, MSMO1, MVD, MVP, MXD1, MXRA5, MYL12A, MYO10, MYO1E, MYO5B, NAA60, NANOS1, NAPRT, NBR1, NCOA4, NDE1, NDN,
NHSL1, NIBAN1, NIBAN2, NIPAL1, NOLC1, NPC1, NPC2, NPTN, NRAS, NSD2, NSMAF, NT5E, NTM, NXN, OAT, OSBPL9, OSMR, OSTF1, PALLD, PCDH7, PCSK9, PDLIM2, PDPN, PDZK1IP1, PELI1,
PERP, PFKP, PGAP4, PGF, PHLDA1, PI4K2A, PIGU, PKN1, PLA2G3, PLCH2, PLEK2, PLEKHA2, PLEKHG3, PLK1, PLK2, PLPP2, PLXNA2, PLXNB1, PORCN, PPP1R14A, PPP1R7, PPP2R2A, PPP4R4, PRC1, PRIMPOL,
PRKCQ, PRKD2, PROSER1, PRXL2A, PSMB1, PTGFRN, PTGR1, PTHLH, PTK2B, PTK7, PTPN1, PTPN18, PTPN3, QPCT, RAB11A, RAB2A, RAB31, RAD23B, RALB, RAP1GDS1, RBFOX2, RBM47, RBMS2, RELL1, RELL2,
REPS1, RETREG3, RFLNB, RFTN1, RGS3, RHOB, RHOT2, RNASEL, RNF103-CHMP3, RNF128, RNF144B, RNF149, RNF217, RNF4, RPL5, RPS3A, RPS4Y1, RTN4, SAA2, SACK1G, SALL3, SARAF, SBSN, SCD, SCNN1A,
SDF2, SDK2, SEC31A, SEMA3C, SEMA4A, SERINC2, SERINC5, SERPINA1, SERPINB13, SERPINB2, SERPINB5, SERPINB8, SERPINE1, SERPINE2, SERPINH1, SERTAD1, SFPQ, SH2D5, SH3PXD2A, SH3RF2, SHC1, SLC14A1, SLC20A2, SLC30A1, SLC38A1,
SLC44A1, SLC71A2, SLC75A1, SLCO3A1, SLFN12, SLFN5, SMIM22, SNAI2, SNAP23, SNX9, SOAT2, SOWAHC, SPESP1, SPINK6, SPINT1, SPINT2, SPRED2, SPRR1B, SPRR2D, SPRR2E, SPTLC1, SQLE, SQOR, SREBF1, SREBF2,
SRFBP1, SRSF3, SSH2, STARD4, STAT6, STK17A, STK24, STOM, STON2, STX3, STX6, SULT2B1, SVIL, SYK, TACSTD2, TAOK3, TAX1BP3, TBC1D2, TC2N, TDRP, TENM2, TFCP2L1, TFPI2, TGFBR2, THBS1,
THSD4, TIMM10B, TINAGL1, TJP2, TLE4, TM2D2, TM7SF3, TMBIM1, TMBIM6, TMCC3, TMEM154, TMOD3, TMT1A, TNFRSF19, TNFRSF1A, TNKS, TOR1A, TPBG, TPM1, TPM4, TRAF4, TRIM22, TRIM29, TRIP6, TSPAN1,
TSPAN14, TSPYL1, TUBB6, TUSC3, TXN2, UBAP1, UBE2D3, UBE2H, UQCRC2, USB1, USP32, USP7, VDAC1, VEGFA, VEGFC, VLDLR, VPS35L, VSNL1, WDFY2, WDR37, WDR41, WHAMM, WTAP, XG, XPNPEP1,
YBX3, YWHAQ, ZBED2, ZFP36, ZFP36L1, ZMYND8, ZNF219, ZNF502, ZNF582, ZNF697

Set: GSE48812 7 V 1 SULFORAPHANE HUMAN
Study: GSE48812
